Set: HD-specific Set Of Genes (Cluster 12) PMID28499347
Species: Homo sapiens
Database: Enrichr library HDSigDB Human 2021
Study: PMID:28499347
Set type: gene signatures collected for Huntington's disease research
Resource: https://www.hdinhd.org/

Genes (22):
- CDCA3 (cell division cycle associated 3)
- CYP2F1 (cytochrome P450 family 2 subfamily F member 1)
- CYP2F2P (cytochrome P450 family 2 subfamily F member 2, pseudogene)
- GSDME (gasdermin E)
- ING3 (inhibitor of growth family member 3)
- ING4 (inhibitor of growth family member 4)
- KCNMA1 (potassium calcium-activated channel subfamily M alpha 1)
- KLHL28 (kelch like family member 28)
- LTB (lymphotoxin beta)
- MMRN2 (multimerin 2)
- NHLH2 (nescient helix-loop-helix 2)
- OR1J2 (olfactory receptor family 1 subfamily J member 2)
- OR1J4 (olfactory receptor family 1 subfamily J member 4)
- OR4A15 (olfactory receptor family 4 subfamily A member 15)
- PCSK2 (proprotein convertase subtilisin/kexin type 2)
- RBM48 (RNA binding motif protein 48)
- SHROOM3 (shroom family member 3)
- SMO (smoothened, frizzled class receptor)
- TFEC (transcription factor EC)
- TSPAN15 (tetraspanin 15)
- UPK3A (uroplakin 3A)
- ZNF384 (zinc finger protein 384)
